# STK-064652

Organism: Homo sapiens
Source: Enrichr library LINCS L1000 Chem Pert Consensus Sigs
Set type: genes differentially expressed after treatment with a drug or compound
Resource: https://maayanlab.cloud/sigcom-lincs/#/Download

Up-regulated or higher (245):
ABCC5, ADAMDEC1, ADGRL2, ADH1B, AEBP1, AKAP12, AKR1B1, AKR1B10, AKR1C1, AKR1C2, AKR1C3, ALB, ALDH1A1, ALDH3A1, ALDH3A2, ALDOB, ALOX5AP, AMIGO2, ANP32A, ANXA4, AOX1, ARHGAP12, ARHGAP29, ATP6V0E2, ATRN,
AZU1, BAD, BASP1, BTG2, C1QA, C1QB, C1S, C3, C7, CAMK2N1, CASD1, CCL19, CCNA2, CCNB2, CD163, CD27, CDC25B, CDK6, CDR2L, CFD, CHD7, CHEK1, CHGB, CILP, CLU,
COL4A5, CPB1, CRELD2, CRIP1, CRP, CSRP1, CSTA, CTSG, CXCL12, CXCL9, CYP2E1, CYP4F3, DEFA4, DES, DHRS2, DICER1, DKK1, DLD, DLK1, DNAJB1, DOCK10, DPYD, DSCC1, DZANK1, EFHC1,
EFR3A, EHBP1, ELANE, ENC1, EPB41L4B, EPCAM, EREG, FABP4, FBXO21, FCN3, FEZ1, FUBP1, G6PD, GINS1, GLMN, GPX2, GPX3, GRB14, GSTA1, GZMK, HLA-DQB1, HOOK2, HOXB6, HSPE1, HSPH1,
ID1, ID3, IDH1, IGFBP1, IL32, IMP3, ITPA, JADE3, JCHAIN, KCNK3, KRT10, KRT18, KRT7, LGR4, LLGL2, LPCAT4, LRRC59, LTF, LUC7L3, LYZ, MAGEA12, MAGEA3, MAGEA6, MAN1C1, MAP3K5,
MAP7, MARCKS, MAT2A, MAVS, MBD4, MCM2, METTL8, MGP, MLXIP, MMP2, MPO, MRPL12, MRPL3, MRPS16, MS4A3, MT1F, MT1X, MTMR4, MYB, MYH10, MZB1, NAV3, NAXD, NDRG3, NIT2,
NLRP2, NNMT, NOL11, NOP16, NOP56, NR2F1, NR2F6, NRCAM, NSMCE4A, NUP85, ORC1, PAFAH1B1, PAN2, PAXIP1, PBX1, PBX3, PCNA, PDE10A, PDGFRA, PDIA4, PEG10, PEG3, PFN2, PGD, PLA2G2A,
PLEKHJ1, PLK1, PMM2, POLG2, POLR3B, PON3, POP5, POU2AF1, PRKAR2B, PRKCA, PRMT1, PRSS3, PRTN3, PSCA, PSMC2, PTGER4, PTGIS, RAG1, RARRES1, RNASE2, RNASE3, RPL10, RRAS2, RRM2, RRS1,
S100A8, SCN3A, SEC23B, SGK1, SLC16A5, SLC23A2, SLC25A12, SLC25A14, SLC38A1, SLC39A14, SLC7A7, SLPI, SMC1A, SNX5, SOCS1, SOX11, SRSF7, STAR, SYCP2, TARDBP, TCF4, TFAP2C, TFRC, THAP11, TIA1,
TLE4, TM4SF1, TMEM100, TMEM14A, TNNT1, TNS3, TOP2A, TOX3, TSEN2, TYRO3, UBE2C, USP7, VNN1, WDR7, WT1, ZBED2, ZBED5, ZDHHC13, ZNF248, ZWINT

Down-regulated or lower (244):
SAT1 SLC7A11 CPM DDAH2 CTSO PGAM1 LIMS1 TWIST1 SH3BGR OAS1 OLFM1 LEPROT MAP1LC3B MX2 CCL20 CCNA1 CASP2 KLF6 GPC4 MAFF PMAIP1 BHLHE40 CTSL LGALS3 YIPF6
ZBED1 ATF3 LRRFIP1 BRD4 DAAM1 COLEC12 ENDOD1 OAS2 IFI27 RHOC E2F2 PRR5L ITPRID2 USP18 PRUNE2 TFF3 IFIT3 SPINK5 LSAMP DIO2 MX1 COL4A2 TMEM140 CLEC4A SLC47A1
HLA-A TIMP3 ENPP1 EIF1AY MSX1 ATP6V1G1 CXCL14 IFI44L RAPGEF2 NT5E IFIT5 SMOX RPS4Y1 IL6R ZBTB43 TMEM47 RRAGC ZFP36L1 QPCT GREB1 RNASE1 ANXA2 RELB DOK5 OXSR1
RSAD2 SPAG9 SEMA5A OLFML2A TENT5A EGR3 INHBA PLVAP IFIT2 COL11A1 STK17A RRAGD PARM1 XAF1 IFITM3 GPM6B RLF TXNIP TUBB2A SATB2 CEMIP MMP12 HLA-C P4HA1 TUBB2B
BTG3 MCUR1 BNIP3L IFRD2 KDM3A SFTPA2 NRGN ISG15 RAMP1 GADD45A SLC75A1 ZNF91 CLIC1 PELI1 CD99 ANKRD11 HLA-F IGF1 TES OASL MDK OXA1L CDKN1A A2M SP110
DDX3Y ALDH1A2 PTN IFIT1 ETV5 ZMAT3 HERC5 AOC1 RHBDF1 GPNMB NDRG1 HSD17B11 SLC2A1 CXADR FAXDC2 KRT5 TRIM2 STK38L EDNRB ENO2 SPINK4 TGFBI IFI6 PSMB8 CASP7
HERC6 GJA1 SSPN PTPRG SYBU SPON2 PPDPF NENF GPX7 TGFA MFAP3L GABARAPL1 ECM1 EGR2 IL1RN IRF7 DDIT3 TPBG DPP4 ABCA1 IFIH1 ADO TNFAIP6 TNFRSF10B VEGFA
PPP2R5E PLEKHA5 CSNK1A1 PLAU PTPRE KRAS SPOCK1 AK4 TMEM158 EYA2 BIN1 MET GMPR SALL1 MYBPC1 RASSF1 IFI44 ANPEP ATF4 SDC2 LOX GPR137B WSB1 EIF3E PLS3
LAMP3 MED15 HLA-B CAST INSR PDPK1 SCG2 HBB PPBP AQP1 FRZB CD300A BPHL RCAN1 GTPBP2 ABCB1 PF4 MXI1 ITPKB SCG5 AHNAK2 ISG20 BAG1 OAS3 DDX60
HEPH COL21A1 AMACR UPP1 CAMK1 GUCY1A1 BCAT1 DDIT4 KLF10 HSPA2 GUCY1B1 KDM5D PTTG1IP GDF15 CAP2 PDLIM4 CSRP2 YIPF3 CXCL8
